Organism: Homo sapiens
Source: Enrichr library LINCS L1000 Chem Pert
Set type: genes differentially expressed after treatment with a drug or compound
Resource: https://clue.io/

Up-regulated or higher (51):
- ALG8 (ALG8 alpha-1,3-glucosyltransferase)
- ANGPT2 (angiopoietin 2)
- APMAP (adipocyte plasma membrane associated protein)
- APOOL (apolipoprotein O like)
- ATP6V0A1 (ATPase H+ transporting V0 subunit a1)
- ATXN2L (ataxin 2 like)
- CAND1 (cullin associated and neddylation dissociated 1)
- CAND2 (cullin associated and neddylation dissociated 2 (putative))
- CAPN9 (calpain 9)
- CCDC59 (coiled-coil domain containing 59)
- CDK10 (cyclin dependent kinase 10)
- CDKL3 (cyclin dependent kinase like 3)
- COCH (cochlin)
- CPSF7 (cleavage and polyadenylation specific factor 7)
- DCAF11 (DDB1 and CUL4 associated factor 11)
- DECR2 (2,4-dienoyl-CoA reductase 2)
- DICER1 (dicer 1, ribonuclease III)
- DOCK6 (dedicator of cytokinesis 6)
- DPT (dermatopontin)
- DYNC1LI2 (dynein cytoplasmic 1 light intermediate chain 2)
- EID1 (EP300 interacting inhibitor of differentiation 1)
- ERAL1 (Era like 12S mitochondrial rRNA chaperone 1)
- ERBIN (erbb2 interacting protein)
- F3 (coagulation factor III, tissue factor)
- GJB3 (gap junction protein beta 3)
- GYG2 (glycogenin 2)
- HNRNPA3 (heterogeneous nuclear ribonucleoprotein A3)
- HTR5A (5-hydroxytryptamine receptor 5A)
- IDH3B (isocitrate dehydrogenase (NAD(+)) 3 non-catalytic subunit beta)
- IGFALS (insulin like growth factor binding protein acid labile subunit)
- IVD (isovaleryl-CoA dehydrogenase)
- JUN (Jun proto-oncogene, AP-1 transcription factor subunit)
- KBTBD11 (kelch repeat and BTB domain containing 11)
- KDM4A (lysine demethylase 4A)
- MFNG (MFNG O-fucosylpeptide 3-beta-N-acetylglucosaminyltransferase)
- NEU2 (neuraminidase 2)
- NOS2 (nitric oxide synthase 2)
- NOTCH2 (notch receptor 2)
- NR4A2 (nuclear receptor subfamily 4 group A member 2)
- NR4A3 (nuclear receptor subfamily 4 group A member 3)
- OR10J1 (olfactory receptor family 10 subfamily J member 1)
- PHC1 (polyhomeotic homolog 1)
- PLGRKT (plasminogen receptor with a C-terminal lysine)
- PPFIBP2 (PPFIB scaffold protein 2)
- PPIA (peptidylprolyl isomerase A)
- PTMA (prothymosin alpha)
- SRCAP (Snf2 related CREBBP activator protein)
- TCF12 (transcription factor 12)
- TG (thyroglobulin)
- TM4SF1 (transmembrane 4 L six family member 1)
- ZKSCAN4 (zinc finger with KRAB and SCAN domains 4)

Down-regulated or lower (156):
KAT6A, IFNA2, GGTLC2, PLAAT1, SGCB, GNPDA1, CCN2, CARMIL1, SOX11, LPGAT1, RPL18, FGFR2, EVL, HSP90AB1, NPRL2, GJB1, ACTN2, ALDH3B2, PSPH, GLUD2, HTR3B, DOC2B, SLC25A14, EIF2B1, CREBBP,
CYP20A1, ANGPTL2, ATP6V1C1, NNT, ARID5B, JADE2, LIPA, ATP2C1, ASMT, FKBP4, DHRS2, IQGAP1, CHI3L1, CHTOP, AOX1, ABCD2, SMIM2, COL8A1, ALX3, ARIH2, AMACR, FAM149B1, CEP83, ATG9A, ARHGAP44,
EGFR, SKIC2, EML3, CAMK1G, PSMC6, CHD3, CHIC2, HTATSF1, ABCF1, EED, HROB, CASP3, CBR3, SESN1, TCERG1, CALM1, FUCA1, HAND2, SIKE1, CD84, ANXA5, STAT3, YJU2, ARPC2, DMAC2L,
PTK2B, ADAMTS7, CCNT2, ALOX12, GADD45A, APOC2, JPT2, ELF5, PSME2, MNAT1, PPP1R14B, CTRL, RAB3GAP1, CAB39, DDIT4, CTF1, DNAL4, PCM1, CCR9, COL9A2, METRN, SH3BP5, CROCC, ZNF586, CDKN1C,
STAT5B, KIF14, DUS2, CHRNG, RECK, GRIN2C, SMNDC1, C2, DPF2, USP14, DPP6, PVRIG, CYLD, FFAR3, PAXBP1, TSR3, AURKA, PSMD2, GRB10, PRR15L, RALA, BCR, PAX8, EDA, DCLK2,
ICAM3, MAP2K5, FUT7, AOC4P, PLSCR3, ADAM22, EGFL6, CYP27B1, ATXN7L1, ASB1, BHLHE40, DNM1, KLHL21, PLXNA1, TMCO1, EXOC3, CCT8, HSD17B11, CREB3L1, AMDHD2, DPYSL3, HEMK1, ACADL, PLCB3, ARL4D,
MAP3K4, HEG1, DENR, ESR1, HS3ST1, DEGS1

Set: CPC014 HT29 6H-p8624-10.0
